CPC014 HEPG2 6H-hy-11004-10.0
Homo sapiens, Enrichr library LINCS L1000 Chem Pert

Set type: genes differentially expressed after treatment with a drug or compound
Resource: https://clue.io/

Up-regulated or higher (47):
ACOX1, ADRA1A, AKAP13, AOX1, APOOL, ARIH1, AZGP1, CBLL1, CCDC81, CCKBR, CDC14A, COCH, CUL5, DDB2, DDX27, DICER1, DIMT1, DMAC2, DNAJC6, DNASE1L2, DYRK2, EPB41L1, FZD9, GABBR2, GAR1,
GART, GP9, GREM1, HMGXB4, ICAM3, IL16, KIF15, KIF18B, KRIT1, LOXL1, NUP62, PAGR1, PKIG, PPIG, PTBP2, PTPRF, PVR, SHB, SYNE2, TADA3, TEAD3, VCAM1

Down-regulated or lower (50):
ABHD2, AKR1B1, ANKRA2, ANO10, AQP1, ARHGAP25, ASAH1, ASIC2, ASMT, ATF4, CA4, CACNA1I, CACNB1, CAPN10, CARMIL1, CCDC144A, CCL18, CCL5, CDC40, CDK5R1, CEP85, CHMP6, CLDN7, CNMD, DDIT4,
DHRS7, DHRS9, DICER1, DSG2, EHMT1, EML3, FAM149B1, FAM153A, FKBP4, HDAC6, HLTF, ICAM1, LOXL3, MBOAT7, MRPL19, NCK2, NOP14-AS1, PIGB, PLS1, PMS2P5, SH3BP5, SLC5A6, SPAG7, TIMM9, WNT6
